KATNBL1
Homo sapiens, CM4AI KOLF21J CRISPRi Gene Perturbation Atlas, Harmonizome

Up-regulated genes (256):
ABCB11 ABCG5 ACE2 ACOX2 ADAM21 ADAM7 ADCY4 ADH6 ADRB3 ADTRP AIPL1 AJM1 AKNAD1 AMPH ANAPC11 ANGPTL3 ANKK1 ANKRD30A ANO7 APOE APOM ARHGAP15 ARHGAP30 ARHGAP36 ATF7IP2
BAAT BEST3 BGN BLOC1S2 BPIFC BSND BTBD16 BTNL9 C11orf86 C12orf76 C17orf113 CACNG5 CARS2 CASS4 CCDC121 CCDC27 CCDC51 CCNB3 CD300A CDH17 CDHR5 CDK14 CEND1 CERKL CFAP100
CLC CLCNKB CLEC4C CLEC4D CLEC7A CNDP1 CNTNAP4 CPO CRHR1 CTSF CTSS CX3CR1 CXorf58 CYSLTR1 DDX46 DEPP1 DLL4 DMRTC2 DNAAF6 DNASE1L2 DSG2 DUS1L DUSP26 EDC4 EDN3
EFCAB12 ELFN2 EN2 EPHX4 ESX1 EXOC3L1 F2 FAM167B FAM209A FAM209B FAM240A FBXO39 FBXO43 FBXO5 FETUB FGF22 FNDC7 FOSB FRMD7 FSHR GABRA2 GALNTL5 GALR1 GJA4 GJA9
GJB3 GLRX GLYAT GNRHR GRM2 GTF3C1 GTSF1 ICAM5 IFI6 IHO1 IL17D IL17RB ISCU ITGBL1 ITPKA IZUMO1 KASH5 KIAA2012 KIF12 KISS1R KLK11 KLK4 KLRK1 LAMP5 LAP3
LCN15 LDB3 LOC114841035 LRRC15 LRRC41 LRRC71 MAP3K19 MAP3K9 MARCHF7 MARCHF9 MBOAT4 MLLT6 MMP10 MNDA MRPS2 MS4A12 MS4A13 MTMR12 MUC20 MYL7 NAA11 NABP2 NAGS NDST4 NIPSNAP3B
NOP56 NPBWR1 NPFFR1 NPIPA7 NSG2 NTN5 NUTM2F OR2A12 OR51M1 OR56A1 OSR2 OXCT2 P3H2 PASD1 PAX2 PDE6A PDE6C PDE7A PDF PDYN PEAR1 PENK PHOX2A PLA2G2A PLVAP
PMCH POLE PPP1R3A PRDM14 PRSS36 PSMA8 PSMD3 PSORS1C1 PTPRO PWP2 R3HDML RAB11A RAB37 RAB6C RCAN3 RDH16 REELD1 RETNLB RGPD2 RLBP1 RNF19A ROCK1 ROPN1B S100A14 SAXO5
SCG2 SCGN SERPINB8 SFN SH3TC2 SHISA7 SIX2 SLC12A3 SLC15A5 SLC16A13 SLC22A16 SLC25A28 SLC26A9 SLC4A9 SLC51B SLC9A3 SLF1 SMIM43 SMPD1 SMTN SMYD1 SOST SPATA9 SPATS1 SPEM2
SPINK14 SSU72 STMP1 STOML3 TARS2 TCF19 THBD TICAM1 TLDC2 TMEM101 TMEM106B TMEM11 TMEM132E TMEM253 TNFSF4 TRADD TRPM2 TRPM8 TSGA13 TUBB TXNDC8 UPK3A USHBP1 UTS2R VIT
WFDC6 ZACN ZMYM2 ZNF212 ZNF320 ZSCAN22
